# CPC017 A549 6H-kn-62-10.0

Organism: Homo sapiens
Source: Enrichr library LINCS L1000 Chem Pert
Set type: genes differentially expressed after treatment with a drug or compound
Resource: https://clue.io/

Up-regulated or higher (66):
DDX31, SLC38A6, PLXNB1, ZNF93, RIMS2, ZZEF1, ZNF787, AAGAB, SLC30A10, NOTCH1, ZP2, ZSCAN12, PRY, HRH3, POLR1HASP, CCDC30, ENDOU, AIF1, SSTR3, AVEN, KAT7, PLXDC1, IGHM, ZNF79, ZNF839,
DERA, BAG3, DMWD, ZRSR2, RFX1, ZNF84, ANK1, SLC22A1, GHSR, ALDOB, ANAPC5, FTSJ1, SIKE1, HTR5A, GTSE1, OGT, ZPBP, KHDRBS3, PODXL, CD52, DMP1, PLP1, SLC3A2, PLSCR2, ZNHIT1,
HR44, CDC14B, ZSCAN16, CYP51A1, PLXNA1, C5, ZYX, CDC14A, ZNHIT3, APBA1, IFNA14, RFPL2, C1orf54, SLC29A1, ZNRF4, CYP2A7

Down-regulated or lower (46):
- APMAP (adipocyte plasma membrane associated protein)
- ATP5PO (ATP synthase peripheral stalk subunit OSCP)
- BATF (basic leucine zipper ATF-like transcription factor)
- C1orf116 (chromosome 1 open reading frame 116)
- CDC14B (cell division cycle 14B)
- CHN2 (chimerin 2)
- CHPF2 (chondroitin polymerizing factor 2)
- CIB2 (calcium and integrin binding family member 2)
- CINP (cyclin dependent kinase 2 interacting protein)
- CIZ1 (CDKN1A interacting zinc finger protein 1)
- CLIP1 (CAP-Gly domain containing linker protein 1)
- CLTA (clathrin light chain A)
- CNOT2 (CCR4-NOT transcription complex subunit 2)
- CNOT4 (CCR4-NOT transcription complex subunit 4)
- CNOT6 (CCR4-NOT transcription complex subunit 6)
- CNPPD1 (cyclin Pas1/PHO80 domain containing 1)
- COL11A2 (collagen type XI alpha 2 chain)
- COL4A4 (collagen type IV alpha 4 chain)
- DNASE1L1 (deoxyribonuclease 1 like 1)
- DPY19L4 (dpy-19 like 4)
- DYRK1B (dual specificity tyrosine phosphorylation regulated kinase 1B)
- EDDM3B (epididymal protein 3B)
- EIF2B3 (eukaryotic translation initiation factor 2B subunit gamma)
- ELOVL6 (ELOVL fatty acid elongase 6)
- ENPP1 (ectonucleotide pyrophosphatase/phosphodiesterase 1)
- EPS8L2 (EPS8 signaling adaptor L2)
- FAM135A (family with sequence similarity 135 member A)
- FKBP14 (FKBP prolyl isomerase 14)
- FPGS (folylpolyglutamate synthase)
- GRWD1 (glutamate rich WD repeat containing 1)
- GTF2E2 (general transcription factor IIE subunit 2)
- HADH (hydroxyacyl-CoA dehydrogenase)
- HFE (homeostatic iron regulator)
- HLA-DRA (major histocompatibility complex, class II, DR alpha)
- ITCH (itchy E3 ubiquitin protein ligase)
- PAPPA2 (pappalysin 2)
- PER2 (period circadian regulator 2)
- PHKB (phosphorylase kinase regulatory subunit beta)
- RALBP1 (ralA binding protein 1)
- SLC27A3 (solute carrier family 27 member 3)
- SLC2A6 (solute carrier family 2 member 6)
- STAMBP (STAM binding protein)
- TMEM230 (transmembrane protein 230)
- ZSWIM1 (zinc finger SWIM-type containing 1)
- ZWILCH (zwilch kinetochore protein)
- ZWINT (ZW10 interacting kinetochore protein)
